# CRCGN013_HEPG2_24H:E22

Organism: Homo sapiens
Source: Harmonizome dataset Carcinogenome Chemical Perturbation Carcinogenicity Signatures
Set type: small molecule perturbation
Association: gene-small molecule perturbation associations by differential expression of gene following small molecule perturbation
Measurement: gene expression by L1000 assay

(e)-n-(4-(2-(3-methyl-6-oxocyclohexa-2,4-dien-1-ylidene)hydrazinyl)phenyl)acetamide 2.69 um perturbation at 24 h in HEPG2 (Carcinogenome)

Increased expression (24):
SQOR UBQLN2 STK10 PNKP P4HTM RRS1 SMARCD2 RRAGA SSBP2 TREM1 CHN1 LCN2 GPER1 SFTPB GARRE1 CCNH PLSCR3 ABHD4 GPATCH8 MMP1 MKNK1 DNAJC15 CDC42SE1 NDEL1

Decreased expression (23):
IARS2 PKIG GTPBP8 POLR2I OXA1L MAPK13 LDHD ABL1 RAI14 TM9SF3 HMGCS1 TLR4 GPATCH1 SNX11 CHEK1 NRIP1 MGAT4A ZNF146 RPS4Y1 VDAC1 ERCC5 LIN37 SDHAF1
